CPC019 VCAP 6H-BRD-K85818861-10.0
Homo sapiens, Enrichr library LINCS L1000 Chem Pert

Set type: genes differentially expressed after treatment with a drug or compound
Resource: https://clue.io/

Up-regulated or higher (38):
- ABL1 (ABL proto-oncogene 1, non-receptor tyrosine kinase)
- ADAMTS7 (ADAM metallopeptidase with thrombospondin type 1 motif 7)
- ADH5 (alcohol dehydrogenase 5 (class III), chi polypeptide)
- AKT3 (AKT serine/threonine kinase 3)
- ARHGAP28 (Rho GTPase activating protein 28)
- ASB8 (ankyrin repeat and SOCS box containing 8)
- ASIC2 (acid sensing ion channel subunit 2)
- ASPH (aspartate beta-hydroxylase)
- BATF (basic leucine zipper ATF-like transcription factor)
- BLTP1 (bridge-like lipid transfer protein family member 1)
- C5 (complement C5)
- C6orf47 (chromosome 6 open reading frame 47)
- CA12 (carbonic anhydrase 12)
- CACYBP (calcyclin binding protein)
- CBFA2T2 (CBFA2/RUNX1 partner transcriptional co-repressor 2)
- CCNH (cyclin H)
- CDK2 (cyclin dependent kinase 2)
- CFAP45 (cilia and flagella associated protein 45)
- COPE (coat protein complex I subunit epsilon)
- CPNE1 (copine 1)
- DDX18 (DEAD-box helicase 18)
- DLGAP1 (DLG associated protein 1)
- DSG2 (desmoglein 2)
- EP400 (E1A binding protein p400)
- MNAT1 (MNAT1 component of CDK activating kinase)
- MSH6 (mutS homolog 6)
- NAXD (NAD(P)HX dehydratase)
- NOTCH1 (notch receptor 1)
- ODAD2 (outer dynein arm docking complex subunit 2)
- PLXNA1 (plexin A1)
- PODXL (podocalyxin like)
- RPL18 (ribosomal protein L18)
- SIKE1 (suppressor of IKBKE 1)
- SLC3A2 (solute carrier family 3 member 2)
- SOD2 (superoxide dismutase 2)
- SPINK2 (serine peptidase inhibitor Kazal type 2)
- SPP1 (secreted phosphoprotein 1)
- SSTR3 (somatostatin receptor 3)

Down-regulated or lower (10):
ABCA1, ACAN, ADRA1A, CHN2, HADHA, IL16, KIF18B, TGM1, TGM2, WASHC3
